# CPC014 HA1E 6H-ei-332-10.0

Organism: Homo sapiens
Source: Enrichr library LINCS L1000 Chem Pert
Set type: genes differentially expressed after treatment with a drug or compound
Resource: https://clue.io/

Up-regulated or higher (60):
ADAM10, ADCY2, ADH5, ADRA2A, ADRA2B, AGL, ALX3, ASRGL1, ATP2A3, ATXN1, AURKA, BAP1, C5, CACNG4, CACNG5, CCHCR1, CD40, CDH3, CDHR1, CENPS, CEP76, CIB2, COPZ2, CRIM1, CSNK1A1,
CUL9, DCAF11, DLGAP4, DMAC2, DNTTIP2, DPT, DPYSL3, ECD, EIF4B, ELAVL1, EPHA3, EPS8L1, ERLIN1, FBL, FBXL12, FPGS, GRID2, HCFC2, HEMK1, HSD17B11, KIF5C, MNAT1, NTRK2, PLS3, PODNL1,
PTK2B, RBM15B, RIMS2, SMNDC1, SPEN, STUM, TMCO1, TRIM13, ZNF821, ZNF83

Down-regulated or lower (27):
- ACSL5 (acyl-CoA synthetase long chain family member 5)
- ALDOA (aldolase, fructose-bisphosphate A)
- ALOX5AP (arachidonate 5-lipoxygenase activating protein)
- ANKRD49 (ankyrin repeat domain 49)
- ARL3 (ARF like GTPase 3)
- ATXN2 (ataxin 2)
- C19orf53 (chromosome 19 open reading frame 53)
- CCL19 (C-C motif chemokine ligand 19)
- CLEC1B (C-type lectin domain family 1 member B)
- CTNNA1 (catenin alpha 1)
- FLJ11292
- GP2 (glycoprotein 2)
- GTF2E2 (general transcription factor IIE subunit 2)
- IL12A (interleukin 12A)
- KAZN (kazrin, periplakin interacting protein)
- KDR (kinase insert domain receptor)
- KLHL21 (kelch like family member 21)
- MAP2K7 (mitogen-activated protein kinase kinase 7)
- MLLT11 (MLLT11 transcription factor 7 cofactor)
- MTCL1 (microtubule crosslinking factor 1)
- NR0B1 (nuclear receptor subfamily 0 group B member 1)
- NR0B2 (nuclear receptor subfamily 0 group B member 2)
- PRPF18 (pre-mRNA processing factor 18)
- RECK (reversion inducing cysteine rich protein with kazal motifs)
- SYNRG (synergin gamma)
- TDRD3 (tudor domain containing 3)
- WASHC3 (WASH complex subunit 3)
